Organism: Homo sapiens
Source: Harmonizome dataset NIBR DRUG-seq U2OS MoA Box Gene Expression Profiles
Set type: drug perturbation
Association: gene-drug perturbation associations by differential expression of gene following drug perturbation
Measurement: gene expression by RNA-seq

Increased expression (1):
RPS16

Decreased expression (3):
CAPRIN1, DOK1, UNC13D

Gene set: BD-01-HE32_0.01uM
Dose=0.01uM (Novartis)
